Organism: Homo sapiens
Source: BioGRID ORCS
Library: GECKO v2 (CRISPRn, knockout, Cas9)
Format: Pool, positive and negative selection
Genes scored: 21926
Analysis: MaGeCK
Hit criterion: Score.1 (Log2FC) < 0.0 AND Score.2 (p-Value) < 0.01 OR Score.1 (Log2FC) > 0.0 AND Score.3 (p-Value) < 0.01
Study: Wei LH (2023)

Hits (439):
NonTargetingControlGuideForHuman_0315, MIR4651, TP53RK, GET4, EIF6, NonTargetingControlGuideForHuman_0787, RPL3, MIR8057, SPOUT1, NonTargetingControlGuideForHuman_0423, ETV1, TLR1, EIF1AX, MIR1229, HOXA11, RPL35, NIFK, RPL32, MIR4330, RPL28, RBM48, EFHB, RELL2, LPIN3, DNAJC24,
NIP7, SCARA5, RPL11, CEBPZ, HRH3, FAM9A, RPL23, RPL13, CSF2RB, APC2, FAM3A, CEP68, EPN1, NAA15, CRYBB3, NRL, RPL17-C18orf32, PDCL2, ZNF283, ADAM33, YKT6, RPL30, WDR55, RACK1, NAA10,
RPL37, HELLS, IMP4, NUCLEOLIN, RPL14, NOP16, MARCKSL1, WNT7A, MPND, ZNF350, RPL9, APOD, SYNM, ANKRD33B, THAP4, PES1, MRFAP1, PRDM12, PHF20L1, SIRPA, TJP3, GTPBP4, NFATC4, GET3, CPA1,
GNA13, CYTIP, MRTO4, MAMDC2, NLE1, DDX20, CLK3, SLC5A11, TIMP4, THSD7A, ING3, FAR1, STEAP4, RPL13A, RGMA, PPP1R9A, MIR761, GDF6, ELFN1, CCNY, GSTA4, MIR662, PPAN-P2RY11, ACTL6A, TUB,
HYPK, BTBD16, CTRB1, FAM76A, ZNF565, HOXA13, FAM178B, PWP2, OAZ1, MIR3915, MISP, TMEM259, NTRK1, OR5H2, SDC1, PPAN, BIN2, LY6K, SRM, CYP2W1, ZNF285, SEPTIN6, ATP6V0D1, FBN2, CA4,
PTRH2, SGCZ, FAM170B, ANKS1A, NOXRED1, ZNF22-AS1, METTL14, RBL1, CETN2, KASH5, SCRN1, OR4K15, MEX3B, LONP2, SNX5, CIRBP, NonTargetingControlGuideForHuman_0175, FEZ1, KRTCAP3, PTGES2, 100616156, RSL24D1, SERPINB8, C19orf53, RPL19,
NRAS, RGCC, MAK16, USP17L7, S100A6, CLEC17A, OR5T3, CXCL2, HOXA7, NCAPH, MANEAL, FFAR1, RPS6KA6, RET, RPL34, CCDC71, ARPC5, ANK1, NonTargetingControlGuideForHuman_0183, APBB1, MICU3, FAM216A, GSTT2, AMMECR1L, PRKAR1B,
MEIS2, PIP4P1, CFD, NOD1, DUSP9, DPH1, CLPS, ZNF236, WDR6, LANCL2, CYP4V2, TNFSF18, CRACDL, LNPK, ZNF713, SCLT1, CDON, RPS16, ESRRB, PON2, SAP30L, SPON1, ECRG4, JPH3, MSI1,
RPL31, PCIF1, ADAMTS16, OR8U8, SHD, PDLIM5, VPS52, ERMARD, USP10, CYLD, THOC5, SRP14, USP36, FOXP4, OR1B1, SPIRE2, NR4A3, EIF3B, METTL25, LFNG, EIF4G2, NCBP3, CBR3, TTF1, CRISPLD1,
MRGPRF, EGR4, NENF, C1QB, EHD3, ELP4, SRSF3, MDFIC, TMPRSS13, UBR1, DDX19B, DCBLD2, PPFIA4, B4GALT5, MIR3175, MAN1A1, ZNF701, CRIPT, ZC3H11A, ST7, FASTKD5, LZIC, RARS2, USP9Y, POLR3GL,
SPINT4, ZBTB37, ACTN1, NPL, SEPTIN2, LRRIQ3, CLNS1A, CDC16, PEMT, CHCHD2, CUL4A, TMEM115, MIA3, LBX2, NSL1, MIR657, PPY, KCND1, GPN2, MON1A, NUDT21, FBXL20, CSTF2T, PTPMT1, RBMX,
DPP3, CCDC63, GNA14, PDSS2, MRPL57, KIF1A, CDYL, TIGIT, PLPP1, RPL22L1, MIR6765, NPHS1, HMBS, NBPF1, TTC9, HSD17B10, FUS, ARHGDIA, FAM168A, COX17, EME1, ACAD9, GNB1, MIR3677, TRPC1,
MIR1305, CPSF4, OTUD3, MIR7703, GMEB1, ALKBH5, DLX3, STK3, MIR3179-2, GPATCH8, MAP3K7, SACK1G, VEGFD, MIR7152, UBC, NonTargetingControlGuideForHuman_0276, PMF1, ZNF830, DNM1L, TRIM67, TUBG2, ZFYVE1, ASXL2, MIR487B, MRPL33,
PRDM1, PACS2, MIR6720, MIR1256, TMEM119, ETF1, CLSPN, MIRLET7F2, OR8H2, NLRP14, NHERF4, RPP21, OR11H4, SGF29, MIR30E, CDK12, ZRSR2, TSPO, GAPDH, NEBL, MIR512-1, NUP43, MTOR, MIR4722, KLF1,
NCK1, TEX19, MIR34C, IPO13, MED26, RNPS1, GDF10, SCN11A, MIR631, MIR6797, SPATA2L, AFAP1, DARS1, MIR4285, RAD23B, MIR1291, ZNF17, SMIM11, NAA30, PLAA, SLC41A1, MED9, MIR4781, SYMPK, TRIM55,
NonTargetingControlGuideForHuman_0984, MUSTN1, SF1, DAP3, MIR1184-2, DNAJA1, FCGR3A, POLR3H, MARS2, MIR6778, MIR4465, PKN2, ARMCX5, H4C14, MIR135B, SLC7A6OS, MIR3122, MIR6751, PSMA6, MIR6793, MRPS16, NADK2, CRCP, CARHSP1, SRSF7,
MIR1537, KCTD10, YARS1, ILDR1, ACY3, E4F1, MIR593, ASH2L, MIR4683, EIF5AL1, MIR298, CHORDC1, PYROXD1, NDUFB10, GTF3C1, NonTargetingControlGuideForHuman_0223, MIR3143, POLR2D, IRS4, MIR4467, MED19, HSPA8, MIR3927, MIR7159, CHST14,
GTF2E2, MIR3678, MIR4732, MIR1297, MIR875, FARSB, MIR4512, EIF2A, MIR636, MIR1255B1, 100616217, 100616427, MIR8086, MIR302F

Screen: Increased/decreased viral programmed -1 ribosomal frameshifting (-1 PRF) in HEK293T
A reporter-based genome-wide CRISPR/Cas9 knockout screen was carried out to identify  human host modulators of SARS-CoV-2  programmed -1 ribosomal frameshifting (-1 PRF), a process used by coronaviruses to regulate the translation of their polycistronic viral RNAs.   A dual fluorescent protein-based reporter was used in this knockout screen to quantify SARS-CoV-2 -1 PRF efficiency. Gene hits with negative log fold changes (LFCs) are -1 PRF suppressors and those with positive LFCs are enhancers. (7-day timecourse)
Cells: HEK293T (Embryonic Kidney Cell Line)
Setup: Timecourse, 7 Days
Phenotype: regulation of viral programmed -1 ribosomal frameshifting (-1 PRF)
